Gene list: HSF4
Species: Homo sapiens
Database: Harmonizome dataset CM4AI KOLF21J CRISPRi Gene Perturbation Atlas
Description: heat shock transcription factor 4. Heat-shock transcription factors (HSFs) activate heat-shock response genes under conditions of heat or other stresses. HSF4 lacks the carboxyl-terminal hydrophobic repeat which is shared among all vertebrate HSFs and has been suggested to be involved in the negative regulation of DNA binding activity. Two alternatively spliced transcripts encoding distinct isoforms and possessing different transcriptional activity have been described. [provided by RefSeq, Jul 2008] (NCBI Entrez Gene Database, 3299)
Set type: gene perturbation
Association: gene-gene perturbation associations by differential expression of gene A following perturbation of gene B
Measurement: gene expression by RNA-seq

Increased expression (223):
ARL5C, NT5C1A, XKR3, C6orf58, MBD3L3, LMO2, CD177, NT5DC4, PKP1, CD160, SLC9A2, TAS2R5, GOLGA6L4, MRAP, MFAP5, KRT86, HLA-DPA1, FRMPD1, DNAH10, DMRT1, DCST1, SPAG6, ROBO4, MAP3K7CL, DDX53,
SLC6A5, XAF1, PHYHIPL, HTR6, SLFN11, SLC6A18, COL20A1, CD5, AGTR1, CRYAA, BTBD16, SRMS, PPBP, TEX13B, GNAT2, PECAM1, MYCT1, ADAT3, MMP20, TRPC5OS, DIRAS3, SIGLEC5, CD300A, VCX, GJB5,
LRRN4CL, SLC25A45, RXRG, FOXA2, IL18R1, SLC5A1, TBX20, LOC128125816, RCVRN, FMO3, TBC1D3B, SLC25A2, ASB4, GC, GRAP, TSPAN8, LY6K, GPR35, LTB4R2, ROPN1L, COXFA4L2, LOC124903372, LY6L, NFILZ, TMEM273,
ERFE, TMEM271, ALPG, GBP6, LEKR1, HNF1B, DLK2, CD48, TNFRSF18, TNFRSF14, ERVFRD-1, IRF5, GGT6, FOXD1, LIPC, NKX3-1, ANXA13, TMEM236, C1orf162, ROPN1, WNT9B, ABHD15, IL1R1, TACR2, KLRF1,
IAPP, GDF10, NHLRC1, PRB1, SMCO1, ZNF365, SULT2A1, CPA4, PSKH2, HSD17B1, DRD3, SERPINA5, RGCC, PRDM9, TDRD10, HPX, CALHM3, AKR1B15, OR56A3, POF1B, RESP18, OR9A4, CRYBB2, CTAGE9, BPIFB4,
LRRC15, ZC3H11D, KRTAP10-7, RASA4, GPR149, GPR146, SERPINB8, GAS2L2, LMX1A, CNGB1, KRTAP10-1, LRRC25, PFN4, TG, RBM24, MB, SIGLEC16, DLX3, IP6K3, SOSTDC1, LHX5, C22orf31, VAX2, VAX1, PRSS55,
TMEM184A, ALLC, THEM5, ADIRF, FOXP3, GRAP2, GALNT15, SLC51B, RNF224, CYP2C19, CYP3A43, CLPSL1, CHTF8, MORC1, WFDC11, PLA2G4E, ZNF474, NRGN, VMAC, PF4V1, ZNF396, ZMYND12, GPR68, INPP1, OTOGL,
CHN1, AKR1D1, ZNF81, DBF4, DYNC2LI1, CHD9, TRIM56, VAMP8, TUBA4A, E2F4, EIF4EBP1, HSPA4L, CD320, PCDHA5, PRCP, IL21R, SLC31A2, C3orf49, TSN, ARL9, TTC23, ZNF10, ZNF497, WNK3, CCAR1,
ICAM1, SCUBE3, SIM1, RNF208, B3GNT2, SLITRK3, COLGALT1, HDX, DLD, UBXN1, POLR2L, PEX19, PLD3, PNMA6A, DAGLA, PSD3, SERINC5, MAFK, NCOR1, SRSF7, DOCK5, GTF2F2, FBXL16

Decreased expression (87):
COL11A2, BARX1, TMED6, IGSF22, ACP3, STAG3, GAS1, LONRF2, CLCF1, ABCA13, NUTM2A, CYP2J2, IRF8, AMDHD1, VIT, FAM153A, ABCG4, CLCN4, EDEM3, ARHGAP36, ASB14, TUBB1, PTGER3, TNFRSF19, CHRD,
C17orf113, MINAR2, KLC1, MXRA5, PLA1A, IRF2-DT, HPD, VSIG1, SPACA9, SP140, RNF26, SBSN, HCRT, SIAH3, CDK10, RIPOR2, PDE11A, STAC3, FBL, SEMA3B, IP6K1, CCDC134, KDELR3, KCNMB3, RB1CC1,
PLA2G4B, ZNF112, EXO5, PPP1R12B, PALM3, SNX12, GPS2, POLDIP3, SLC7A6, GPRC5B, PPP1R1B, SYT14, EMILIN3, ADORA1, FBXW8, ACTR6, HES4, RIBC2, CYGB, KDM4A, TAGLN3, GMPR2, SRSF6, NHS, AP5S1,
IRAK4, DRP2, CRHR2, NRG4, GNAO1, PNN, RAB40C, BICDL1, AIF1L, OGDHL, UNC79, IQSEC1
